Organism: Homo sapiens
Source: Enrichr library LINCS L1000 Chem Pert
Set type: genes differentially expressed after treatment with a drug or compound
Resource: https://clue.io/

Up-regulated or higher (103):
- UBR7 (ubiquitin protein ligase E3 component n-recognin 7)
- CTDSP1 (CTD small phosphatase 1)
- PPIA (peptidylprolyl isomerase A)
- PUF60 (poly(U) binding splicing factor 60)
- CDC14B (cell division cycle 14B)
- ZWINT (ZW10 interacting kinetochore protein)
- SCYL3 (SCY1 like pseudokinase 3)
- XK (X-linked Kx blood group antigen, Kell and VPS13A binding protein)
- GYG2 (glycogenin 2)
- HOMER2 (homer scaffold protein 2)
- GRM5 (glutamate metabotropic receptor 5)
- COPZ1 (coat protein complex I subunit zeta 1)
- ADAM17 (ADAM metallopeptidase domain 17)
- HFE (homeostatic iron regulator)
- TANC2 (tetratricopeptide repeat, ankyrin repeat and coiled-coil containing 2)
- COCH (cochlin)
- H6PD (hexose-6-phosphate dehydrogenase/glucose 1-dehydrogenase)
- ALDH1A3 (aldehyde dehydrogenase 1 family member A3)
- WFDC8 (WAP four-disulfide core domain 8)
- CXCR5 (C-X-C motif chemokine receptor 5)
- ATXN2L (ataxin 2 like)
- UBQLN2 (ubiquilin 2)
- MAPRE3 (microtubule associated protein RP/EB family member 3)
- SLC5A6 (solute carrier family 5 member 6)
- PTPN21 (protein tyrosine phosphatase non-receptor type 21)
- ITGB5 (integrin subunit beta 5)
- CNOT7 (CCR4-NOT transcription complex subunit 7)
- HAX1 (HCLS1 associated protein X-1)
- KCNJ12 (potassium inwardly rectifying channel subfamily J member 12)
- AP1S1 (adaptor related protein complex 1 subunit sigma 1)
- PKLR (pyruvate kinase L/R)
- CPD (carboxypeptidase D)
- CGRRF1 (cell growth regulator with ring finger domain 1)
- ALDOB (aldolase, fructose-bisphosphate B)
- ZXDC (ZXD family zinc finger C)
- TG (thyroglobulin)
- GABRP (gamma-aminobutyric acid type A receptor subunit pi)
- ADM (adrenomedullin)
- PRDM5 (PR/SET domain 5)
- IGF1R (insulin like growth factor 1 receptor)
- INHBE (inhibin subunit beta E)
- DDX31 (DEAD-box helicase 31)
- B9D2 (B9 domain containing 2)
- NR4A3 (nuclear receptor subfamily 4 group A member 3)
- SYNRG (synergin gamma)
- FAM107A (family with sequence similarity 107 member A)
- GRID2 (glutamate ionotropic receptor delta type subunit 2)
- EYA2 (EYA transcriptional coactivator and phosphatase 2)
- DHX38 (DEAH-box helicase 38)
- TBC1D1 (TBC1 domain family member 1)
- PTPN22 (protein tyrosine phosphatase non-receptor type 22)
- MPC2 (mitochondrial pyruvate carrier 2)
- ZWILCH (zwilch kinetochore protein)
- IER3IP1 (immediate early response 3 interacting protein 1)
- NPHP4 (nephrocystin 4)
- CNPY4 (canopy FGF signaling regulator 4)
- PRNP (prion protein (Kanno blood group))
- IFNGR1 (interferon gamma receptor 1)
- ITCH (itchy E3 ubiquitin protein ligase)
- GTF2H2B (general transcription factor IIH subunit 2B (pseudogene))
- ABHD6 (abhydrolase domain containing 6, acylglycerol lipase)
- HYAL4 (hyaluronidase 4)
- NPHP1 (nephrocystin 1)
- PLEKHH3 (pleckstrin homology, MyTH4 and FERM domain containing H3)
- CAPG (capping actin protein, gelsolin like)
- NIPSNAP1 (nipsnap homolog 1)
- GUF1 (GTP binding elongation factor GUF1)
- COPS8 (COP9 signalosome subunit 8)
- HBB (hemoglobin subunit beta)
- BEX4 (brain expressed X-linked 4)
- IGFBP1 (insulin like growth factor binding protein 1)
- ANP32A (acidic nuclear phosphoprotein 32 family member A)
- CLU (clusterin)
- BAG3 (BAG cochaperone 3)
- ANK2 (ankyrin 2)
- IL22RA1 (interleukin 22 receptor subunit alpha 1)
- DDB1 (damage specific DNA binding protein 1)
- CD84 (CD84 molecule)
- ARID4B (AT-rich interaction domain 4B)
- ADH5 (alcohol dehydrogenase 5 (class III), chi polypeptide)
- COMT (catechol-O-methyltransferase)
- GABBR2 (gamma-aminobutyric acid type B receptor subunit 2)
- DCAF11 (DDB1 and CUL4 associated factor 11)
- CEP76 (centrosomal protein 76)
- GCAT (glycine C-acetyltransferase)
- PPFIBP2 (PPFIB scaffold protein 2)
- CLN8 (CLN8 transmembrane ER and ERGIC protein)
- ACAA2 (acetyl-CoA acyltransferase 2)
- SLC27A3 (solute carrier family 27 member 3)
- WASHC3 (WASH complex subunit 3)
- CYP2R1 (cytochrome P450 family 2 subfamily R member 1)
- NOP14-AS1 (NOP14 antisense RNA 1)
- TCF12 (transcription factor 12)
- ENDOU (endonuclease, poly(U) specific)
- KIAA0753 (KIAA0753)
- TBPL1 (TATA-box binding protein like 1)
- DDAH1 (dimethylarginine dimethylaminohydrolase 1)
- KRT6A (keratin 6A)
- POU3F2 (POU class 3 homeobox 2)
- KCNJ5 (potassium inwardly rectifying channel subfamily J member 5)
- COL16A1 (collagen type XVI alpha 1 chain)
- PRIM2 (DNA primase subunit 2)
- CNPPD1 (cyclin Pas1/PHO80 domain containing 1)

Down-regulated or lower (72):
- ADCY2 (adenylate cyclase 2)
- PRY (PTPN13 like Y-linked)
- MYDGF (myeloid derived growth factor)
- PVRIG (PVR related immunoglobulin domain containing)
- XPO7 (exportin 7)
- COL8A1 (collagen type VIII alpha 1 chain)
- ZNF862 (zinc finger protein 862)
- TRAPPC3 (trafficking protein particle complex subunit 3)
- DHRS2 (dehydrogenase/reductase 2)
- IGL (immunoglobulin lambda locus)
- C6orf62 (chromosome 6 open reading frame 62)
- GNAI2 (G protein subunit alpha i2)
- NTRK2 (neurotrophic receptor tyrosine kinase 2)
- HCG4B (HLA complex group 4B)
- BRD4 (bromodomain containing 4)
- EML3 (EMAP like 3)
- CCDC25 (coiled-coil domain containing 25)
- TMCO1 (transmembrane and coiled-coil domains 1)
- ANKRA2 (ankyrin repeat family A member 2)
- ZNF586 (zinc finger protein 586)
- GPRASP3 (G protein-coupled receptor associated sorting protein family member 3)
- DICER1 (dicer 1, ribonuclease III)
- AP1S1 (adaptor related protein complex 1 subunit sigma 1)
- ZNF83 (zinc finger protein 83)
- DAXX (death domain associated protein)
- DFFB (DNA fragmentation factor subunit beta)
- BMP7 (bone morphogenetic protein 7)
- KHDRBS3 (KH RNA binding domain containing, signal transduction associated 3)
- DRD1 (dopamine receptor D1)
- DPM3 (dolichyl-phosphate mannosyltransferase subunit 3, regulatory)
- MELK (maternal embryonic leucine zipper kinase)
- CBLB (Cbl proto-oncogene B)
- ACAN (aggrecan)
- CENPC (centromere protein C)
- SIRT5 (sirtuin 5)
- SYPL1 (synaptophysin like 1)
- BECN1 (beclin 1)
- DTNB (dystrobrevin beta)
- ZNF821 (zinc finger protein 821)
- ECEL1 (endothelin converting enzyme like 1)
- DNAJC9 (DnaJ heat shock protein family (Hsp40) member C9)
- PRB1 (proline rich protein BstNI subfamily 1)
- ARHGAP15 (Rho GTPase activating protein 15)
- FOXA2 (forkhead box A2)
- B4GALT4 (beta-1,4-galactosyltransferase 4)
- CCND3 (cyclin D3)
- ARPC4 (actin related protein 2/3 complex subunit 4)
- CAPRIN1 (cell cycle associated protein 1)
- AP3S2 (adaptor related protein complex 3 subunit sigma 2)
- KAT7 (lysine acetyltransferase 7)
- CDC14B (cell division cycle 14B)
- TOMM70 (translocase of outer mitochondrial membrane 70)
- ARL4C (ARF like GTPase 4C)
- BSPRY (B-box and SPRY domain containing)
- CAB39 (calcium binding protein 39)
- ZNF91 (zinc finger protein 91)
- HFE (homeostatic iron regulator)
- IGHM (immunoglobulin heavy constant mu)
- ABHD2 (abhydrolase domain containing 2, acylglycerol lipase)
- HSPH1 (heat shock protein family H (Hsp110) member 1)
- NPR2 (natriuretic peptide receptor 2)
- BLK (BLK proto-oncogene, Src family tyrosine kinase)
- ERC2-IT1 (ERC2 intronic transcript 1)
- NRG1 (neuregulin 1)
- AMZ2 (archaelysin family metallopeptidase 2)
- CDK10 (cyclin dependent kinase 10)
- FN1 (fibronectin 1)
- ABCC6 (ATP binding cassette subfamily C member 6)
- APOE (apolipoprotein E)
- CIB2 (calcium and integrin binding family member 2)
- HTATSF1 (HIV-1 Tat specific factor 1)
- H2BC8 (H2B clustered histone 8)

Gene set: CPC006 H1299 6H-zm 336372-102.709999084
